Gene set: deferoxamine homo sapiens gpl91 gse1056 chdir
Species: Homo sapiens
Database: Enrichr library Drug Perturbations from GEO 2014
Study: GSE1056
Set type: genes differentially expressed after treatment with a drug or compound
Resource: http://www.ncbi.nlm.nih.gov/geo/

Up-regulated or higher (153):
ACTB, ACTG1, AHSG, ALB, ANKRD12, APOB, ARHGDIA, ATP5F1C, ATP5ME, ATP5PO, BOLA2, C4orf46, CALM3, CCT2, CCT8, CD81, CDC42EP1, CFL1, CKS2, CLTA, COX5B, COX6A1P2, COX7A2, COX7B, COX7C,
CRA, CXCL8, DBI, DENND2B, DKK1, DYNLL1, EEF1A1, EEF1A2, EEF1B2, EEF1E1, EEF1G, EEF2, EIF3E, ELOC, FTH1P5, FTL, GAPDH, GNAS, GRM4, H2AZ1, H4C3, HINT1, HMGN1, HNRNPK, HSP90AA1,
HSPA8, HSPE1, ID3, INS-IGF2, JTB, JUND, LSM3, MIF-AS1, MRPS12, MYL12B, MYL6, NACA, NDUFA1, NDUFB7, NF2, NPM1, NTS, PARK7, PCBP2, PFDN5, PPIA, PRDX1, PSMA6, PSMB1, RACK1,
RAN, RPA3, RPL10, RPL10A, RPL11, RPL12, RPL13, RPL13AP5, RPL15, RPL17, RPL18AP3, RPL19, RPL21P80, RPL23, RPL23AP74, RPL24, RPL27, RPL27A, RPL28, RPL30, RPL31, RPL32, RPL34, RPL35, RPL36A,
RPL37, RPL37A, RPL4, RPL41, RPL5, RPL6P27, RPL9, RPLP0, RPLP1, RPLP2, RPS11, RPS12, RPS14, RPS15A, RPS16, RPS17, RPS18, RPS20, RPS21, RPS23, RPS24, RPS25, RPS27, RPS27A, RPS29,
RPS3A, RPS4X, RPS5, RPS7, RPSAP19, SEM1, SEPTIN9, SNORA21, SNRPB, SNRPC, SNRPE, SNRPG, SP3, SRSF2, SYN1, TCP1, TMBIM6, TNNT1, TPI1, TPT1, TUBB, TUBBP2, TXN, UBC, UBE2S,
UQCR11, UQCRB, UQCRH

Down-regulated or lower (185):
AARS1, ADAR, ADGRG6, ADM, AGTR1, AHNAK, ALDOA, AMD1, ANXA2P3, ANXA4, APEX1, APOB, APP, ARF1, ARF5, ARPC2, ATP13A3, BCLAF1, BHLHE40, BRCA1, BSG, BST2, BTG1, CALR, CANX,
CAP1, CBX3, CD151, CD59, CD5L, CD80, CDK10, CDK2, CITED2, COL19A1, COMT, COX4I1, COX6C, COX8A, CRHR1, CRKL, CTNNA1, CTNNB1, CYCS, DDIT4, DDX17, DHCR24, DHRS7, DHX15, DHX9,
DSP, EBP, EFNA1, EID1, EIF3B, EIF3H, EIF4A3, EIF4EBP1, EIF4H, ELOVL5, ENPP2, ETFA, FADD, FBL, FEN1, FKBP1A, FLRT2, FN1, GANAB, GAPDH, GARS1, GDF15, GGCT, GLDC, GNB2,
GTF2A2, HSPB1, HSPD1, ID1, ID2B, IDH3B, IER3, IFI30, IFITM2, IFITM3, IFNGR2, IGFBP1, INHBB, IST1, JUNB, KDM3A, KLHL9, LARP4, LDHA, LGALS1, LMNB1, LOC100128836, LSM2, LSM7, MAGED1,
MCM3, MCM6, MCM7, MDK, MICU1, MRPL23, MSN, MT1P3, MYDGF, NCOA4, NDUFC1, NEU1, NFKB1, NNAT, NPPB, OAZ1, P4HB, PABPC1, PAICS, PCMT1, PEBP1, PFN1, PGD, PGK1, PHB2,
PKM, PLOD2, POLR2L, PPP1CA, PPP2CB, PPP2R1A, PRDX2, PRMT1, PRRC2C, PSAP, PSMD6, PTBP1, PTPN11, PTPRK, RAB1A, RAC1, RBM14, RBM3, RBMS1, RHOA, RNGTT, RPA1, RPLP1, RPS13, RPS15,
RPS2, SAP18, SDHD, SEPTIN2, SMARCD2, STARD7, STAU1, TAGLN2, TECR, TFRC, TIMM44, TK1, TMSB4X, TRAF4, TTLL3, TUBA1A, TUBB3, TUBB4A, U2AF1, UBC, UGP2, USP22, VAMP3, VARS1, VAT1,
VCP, VDAC2, VEGFA, VGLL4, XRCC6, YIF1A, YWHAZ, ZFP36, ZFR, ZNF146
